BRD-K54256913_MK-1775_A549_24_h_1.11_um
Homo sapiens, Harmonizome dataset LINCS L1000 CMAP Signatures of Differentially Expressed Genes for Small Molecules

Set type: small molecule perturbation
Association: gene-small molecule associations by differential expression of gene following small molecule perturbation
Measurement: gene expression by L1000 assay

Increased expression (13):
ASNS, GATA3, SLC38A1, GADD45B, TRIM2, LDOC1, ERBB4, MAN1A1, CIAO3, CD55, UGDH, FRY, 1060P11.3

Decreased expression (4):
TIMP4, SRPX, FOLR1, DKK1
